Gene set: ERO1L overexpressing a hyperactive mutant human GSE40601 sample 2349
Species: Homo sapiens
Database: Enrichr library Gene Perturbations from GEO
Study: GSE40601
Set type: genes differentially expressed after knockdown, knockout, mutation or overexpression of the named gene
Resource: http://www.ncbi.nlm.nih.gov/geo/

Up-regulated or higher (340):
ACTR3C ADAM3A AICDA ALDH1L2 ALG12 ALG2 ALG5 ANKRD20A2P ANKRD36 ANO2 ANXA2P3 ATP2A2 AZGP1 BMP15 C11orf65 C4orf50 C5orf52 CALR CATSPER2 CCDC149 CCDC74B CD86 CDH12 CDK11B CDK2AP2
CDKL2 CGB2 CHST4 CLCNKA CLEC12A COG3 COX8C CR1L CREB3L2 CRELD1 CRELD2 CRYAB CSNK1A1L CST9L CX3CR1 CYP3A4 DAND5 DAXX DCAF12L2 DCAF4L1 DDIT3 DDR1 DERL2 DERL3 DNAJB11
DNAJB9 DNAJC10 DNAJC3 DSERG1 EHF EIF2AK3 ERAP1 ERC1 ERLEC1 ERO1A ERO1B ERP44 FAM153CP FAM167A FAM230B FAM90A1 FAM99A FCGR2A FCRL5 FGF7P3 FICD FKBP2 FLJ36000 FLJ38773 FLJ44838
FLJ46010 FPR3 FUT5 GALP GFPT1 GH1 GLRX GMPPA GNA14 GOLGA6L5P GOLGA8T GPR141 GRAP GUCY2F GUSBP4 H2BC8 HCG27 HCG4 HERPUD1 HKDC1 HLA-E HMGCS1 HP HSP90B1 HSP90B2P
HSP90B3P HSPA13 HSPA5 HSPB8 HYOU1 IDI1 IFIT1B IFNA10 IFNK IFNL2 IGHD IGHG1 IGLJ3 IL2RB IL33R IL4 IMMP1L INSIG1 IQUB ISL1 ITLN1 IYD KCNMB2 KDELR3 KLRC4-KLRK1
KRTAP13-1 KRTAP19-2 LCE1D LCE2D LHB LINC00326 LINC00518 LINC00615 LINC00654 LIPN LOC100128310 LOC100129345 LOC100131826 LOC100132099 LOC100133106 LOC100506271 LOC100507388 LOC283588 LOC399898 LOC399900 LOC440446 LOC440700 LOC441601 LRRIQ1 LRRTM2
LY6G6C LYSMD3 MAGEH1 MAGT1 MANF MEIOC METTL24 MGC70870 MIR101-2 MIR107 MIR181A2 MIR186 MIR208A MIR34A MIS12 MMP13 MOBP MRGPRD MRPS18C MSMO1 MSTO1 MT1L MTLN MUC21 MYDGF
MYL1 NACA2 NANS NAP1L5 NBPF20 NBPF4 NBPF8 NLRP13 NPY4R NSG1 NUCB2 OCR1 OMD OR13C4 OR2T34 OR2T4 OR2T6 OR2T8 OR4K1 OR4N4 OR51B6 OR5H1 OR6A2 OR6X1 OR7A10
OR7E35P OR8B8 OSTC P2RY12 P4HB PAN2 PCDHA11 PCDHA4 PDE11A PDIA3 PDIA3P1 PDIA4 PDIA5 PDIA6 PGM3 PJA2 PLA2G7 PLEKHS1 PLPP5 PMCHL2 POM121L8P POTEF POU5F1P3 PPIB PROKR2
RAB1A RGPD6 RHBDL2 RHCE RNASE2 RPL23P8 RPS10P7 RPS4Y1 RPS6P6 RPS9 S100A4 SCGB2B2 SDF2L1 SDR9C7 SEC11C SEC24D SEC61A1 SEC61B SEC61G SEC63 SEL1L SELENOK SELENOS SERP1 SFPQ
SLC10A5 SLC10A6 SLC1A4 SLC25A21 SLC26A8 SLC33A1 SLC35B1 SLC35D4 SLC39A14 SLC5A5 SLC67A1-AS SLC6A9 SLC7A11 SLFN11 SLITRK3 SMYD1 SND1 SND1-IT1 SNORA15 SNORA58 SNORA70C SNORD115-32 SNORD45B SNORD45C SNORD56B
SOX14 SPATA12 SPCS2 SPCS3 SPMIP2 SPRR2B SQLE SRY SSR1 SSR3 STARD4 STAT5A STRC STT3A STT3B SULF1 SURF4 SYVN1 TAP2 TAS2R41 TAS2R43 TBC1D3C TBC1D3F TCAF2 TFDP3
TFF2 THEM5 TMED10 TMED10P1 TMED5 TMED7 TMED9 TMEM229B TMEM39A TMEM50B TMEM74B TMEM87B TNFRSF9 TNP2 TPRX1 TRAM1 TRIM5 TRIML2 TRPM8 TSHB TSPYL2 TTC41P TVP23C UGDH UMODL1
USO1 USP32P1 VMO1 VWC2L WARS1 WASHC2C WFS1 WIPI1 XBP1 YWHAH-AS1 ZBP1 ZNF479 ZNF487 ZNF540 ZSCAN5B

Down-regulated or lower (260):
ABRA, ACP3, ACSM2A, ACTBL2, ACTR3BP2, ADAD1, ADAM2, ADAM7, AGBL2, AGMO, AIFM2, AKR1C3, AKR1D1, AMY1A, AOAH, AP4S1, ARHGDIA, ASMTL-AS1, BAGE4, BDP1, BRD3OS, C11orf40, C2, C20orf203, C7,
C9, CA8, CAPN6, CARD18, CASP5, CCDC80, CCL8, CD1A, CD40LG, CDSN, CES5A, CFAP126, CFAP77, CFH, CFHR3, CLC, CLEC1B, CLEC4E, CNTN4, CORO2B, CPB1, CPQ, CPXM2, CSN1S1, CSN3,
CT45A6, CTXN3, CYP11B2, CYP2B6, CYP2C8, DACH2, DAZL, DEFA5, DEFA6, DEFB109B, DEFB116, DEFB123, DGKA, DNAI1, DNAJC15, DOK5, DPPA3, EFCAB13, ELL3, ELOA2, ERVK-4, EXD1, FAM131C, FAM133A, FAM47E,
FAM90A7, FBP2, FER1L6-AS1, FLJ32742, FLJ42102, FMO9P, GABRG2, GATA1, GEMIN4, GPR158, GPRC5D, GPRC6A, GSTA2, GTF2IRD2B, GYPB, GZMB, HLA-DMA, HOXA10, HRH4, HYLS1, IFNB1, IGHM, IGKV3-20, KIF27, KRTAP19-1,
KRTAP19-3, KRTAP4-5, KRTAP9-8, LILRA2, LINC00917, LINC01165, LINC01503, LOC100034248, LOC100128288, LOC100129884, LOC100132356, LOC100288884, LOC399491, LOC642316, LOC645188, LOC727924, LRRC3, LRRC37A3, LRRIQ3, LRTM1, LUZP2, LY6G5C, LY6G6F, MAFIP, MEP1B,
MIR224, MIR412, MIR494, MIR509-3, MIR516B2, MIR519B, MIR520B, MPZ, MRC1, MROH9, MS4A3, MSANTD1, MYL10, NAG18, NMUR2, NTSR1, OBSCN, OCM2, OLAH, OR10H2, OR10J5, OR10R2, OR10X1, OR10Z1, OR11A1,
OR12D2, OR12D3, OR14J1, OR1D4, OR1D5, OR1S1, OR1S2, OR2AG2, OR2L2, OR2T27, OR4A47, OR4C13, OR4C16, OR4C6, OR4E2, OR4F17, OR4K2, OR4Q3, OR4S2, OR4X1, OR51A4, OR52B6, OR52J3, OR52K3P, OR52N1,
OR52N5, OR5B3, OR5D16, OR5E1P, OR5M10, OR5M8, OR5P3, OR5W2, OR6B2, OR6C74, OR6C76, OR6K2, OR6T1, OR7E91P, OR8D2, OR8D4, OR8G5, OR8K3, P2RY10, PABPC5, PBOV1, PCAT4, PCDHA6, PCDHB1, PCDHB14,
PGLYRP3, PLA2G10, PLXDC2, PMP2, PRG2, PRR13, PSG1, PSKH2, RAD23A, RAMP2, REXO1L1P, RHAG, RING1, RPH3A, RTL4, RUBCNL, S100A16, SCN2A, SCN4B, SERPINB4, SGCZ, SHANK2-AS3, SIGLEC11, SIRPB1, SLC24A1,
SLC45A2, SLC66A1LP, SNORA28, SNORD115-42, SNORD115-44, SNORD116-14, SNORD116-20, SNX29, SNX29P2, SPATA31C1, SPIC, SPP2, SPRR2D, SSTR5-AS1, SSX2, SULT2A1, SUPT20HL2, TAAR9, TACSTD2, TBC1D3B, TCAF1, TEDDM1, TGIF2LY, TNFSF8, TPTE2,
TRPC6, TSPAN8, UBD, UGT2A3, UGT2B10, UGT2B28, XAGE5, ZMAT1, ZNF257, ZNF716
